Organism: Homo sapiens
Source: Harmonizome dataset LINCS L1000 CMAP Signatures of Differentially Expressed Genes for Small Molecules
Set type: small molecule perturbation
Association: gene-small molecule associations by differential expression of gene following small molecule perturbation
Measurement: gene expression by L1000 assay

Increased expression (89):
SPRY1 MXRA5 DLK1 H2BC8 CD55 ADCY2 APOC1 DNAJB1 BTG2 CCNE2 NPTX2 COL15A1 THBS2 AEBP1 FOS HSP90AB1 ANGPT2 SPARCL1 PLVAP TRIM36 CD36 CLDN3 L1TD1 PKIA CADM1
GADD45B RAD51C CCT2 ZBTB10 LEFTY1 RARRES2 WARS1 TXNL4B HLA-DQB1 MAPKAPK5 DNAJC12 CHI3L1 RGS2 RGS16 CDH11 FCGR1BP C1QA SERPINF1 PEG3 BMP7 XIST CPE BAMBI ZNF331 COL11A1
HSD17B6 TMSB15A H1-2 MMP11 EGR1 CCND2 MAN1A1 JUNB 1060P11.3 ANGPTL2 RBP1 CDC50B ZNF91 HLA-DQA1 DUSP6 LYZ ESR1 DEPTOR COL10A1 IGFBP5 SULF1 SERPING1 CEP15 ATF3 NUPR1
HSPA6 RHOB LOC100505650 IER5 SST HSPA1A ENPP1 ASPN ISOC1 TIMP3 EGLN3 THY1 SERPINA1 PLIN2

Decreased expression (70):
- ACSF2 (acyl-CoA synthetase family member 2)
- ADGRG6 (adhesion G protein-coupled receptor G6)
- AKR1B10 (aldo-keto reductase family 1 member B10)
- ALCAM (activated leukocyte cell adhesion molecule)
- ATP1B1 (ATPase Na+/K+ transporting subunit beta 1)
- ATP6V0E2 (ATPase H+ transporting V0 subunit e2)
- B3GNT1
- BAD (BCL2 associated agonist of cell death)
- BHLHE40 (basic helix-loop-helix family member e40)
- BIN1 (bridging integrator 1)
- BST2 (bone marrow stromal cell antigen 2)
- CA12 (carbonic anhydrase 12)
- CCL20 (C-C motif chemokine ligand 20)
- CTSG (cathepsin G)
- CYP1B1 (cytochrome P450 family 1 subfamily B member 1)
- DDX3Y (DEAD-box helicase 3 Y-linked)
- ECI2 (enoyl-CoA delta isomerase 2)
- EIF1AY (eukaryotic translation initiation factor 1A Y-linked)
- EMP3 (epithelial membrane protein 3 (MAM blood group))
- ERBB2 (erb-b2 receptor tyrosine kinase 2)
- FAM171A1 (family with sequence similarity 171 member A1)
- FASTKD5 (FASTK mitochondrial RNA regulator 5)
- FOXO3 (forkhead box O3)
- FZD7 (frizzled class receptor 7)
- GLIPR1 (GLI pathogenesis related 1)
- GSTP1 (glutathione S-transferase pi 1)
- HOXA10 (homeobox A10)
- HOXA5 (homeobox A5)
- HOXB7 (homeobox B7)
- IGFBP6 (insulin like growth factor binding protein 6)
- LBR (lamin B receptor)
- MALL (mal, T cell differentiation protein like)
- MBNL1 (muscleblind like splicing regulator 1)
- MLLT11 (MLLT11 transcription factor 7 cofactor)
- MYC (MYC proto-oncogene, bHLH transcription factor)
- NACC2 (NACC family member 2)
- NFKBIA (NFKB inhibitor alpha)
- NKX3-1 (NK3 homeobox 1)
- NPC2 (NPC intracellular cholesterol transporter 2)
- NQO1 (NAD(P)H quinone dehydrogenase 1)
- NRIP1 (nuclear receptor interacting protein 1)
- NRIP3 (nuclear receptor interacting protein 3)
- PFKP (phosphofructokinase, platelet)
- PI3 (peptidase inhibitor 3)
- PIK3R1 (phosphoinositide-3-kinase regulatory subunit 1)
- PIP4K2B (phosphatidylinositol-5-phosphate 4-kinase type 2 beta)
- PLAC8 (placenta associated 8)
- PRKCD (protein kinase C delta)
- PRKCZ (protein kinase C zeta)
- S100A2 (S100 calcium binding protein A2)
- SCAND1 (SCAN domain containing 1)
- SERPINB2 (serpin family B member 2)
- SERPINB5 (serpin family B member 5)
- SLPI (secretory leukocyte peptidase inhibitor)
- SMAD3 (SMAD family member 3)
- SNRPB (small nuclear ribonucleoprotein polypeptides B and B1)
- SPINK2 (serine peptidase inhibitor Kazal type 2)
- SPRR1A (small proline rich protein 1A)
- SRC (SRC proto-oncogene, non-receptor tyrosine kinase)
- SREBF1 (sterol regulatory element binding transcription factor 1)
- TCN1 (transcobalamin 1)
- TFPI (tissue factor pathway inhibitor)
- TMED3 (transmembrane p24 trafficking protein 3)
- TNFAIP2 (TNF alpha induced protein 2)
- TNFRSF10B (TNF receptor superfamily member 10b)
- TRIM16 (tripartite motif containing 16)
- TSKU (tsukushi, small leucine rich proteoglycan)
- UCHL1 (ubiquitin C-terminal hydrolase L1)
- WFDC2 (WAP four-disulfide core domain 2)
- ZBTB18 (zinc finger and BTB domain containing 18)

Gene set: BRD-K09854848_-666_HA1E_6.0_h_10.0_um
